BRD-A13122391_16-HYDROXYTRIPTOLIDE_AGS_6.0_h_0.08_um
Homo sapiens, Harmonizome dataset LINCS L1000 CMAP Signatures of Differentially Expressed Genes for Small Molecules

Set type: small molecule perturbation
Association: gene-small molecule associations by differential expression of gene following small molecule perturbation
Measurement: gene expression by L1000 assay

Increased expression (89):
FZD6, RTN1, CPD, AGA, CETN2, COL11A1, ANKRD11, CD44, ZFPM2, TSPAN7, PLAT, BSG, HSP90B1, NT5E, MYBL1, DKK3, GIMAP4, H4C3, BEX4, PBX3, CFB, SULF1, PALLD, LRRC15, PSMD2,
CLGN, COL1A2, RRAGD, TP53, TLR4, ROBO1, GLG1, RBP1, DTL, MYOF, ATP6AP2, TPP1, MAOA, TRAPPC6A, CSRP2, APLP2, CLDN10, SATB1, ADD3, UBXN4, DEPP1, DAD1, RPS4Y1, CHI3L1, CPE,
AGT, HLA-C, CD93, UBE3B, SCRN1, THBS2, FOXN3, TTC3, PLPBP, CHST15, MACROH2A1, HLA-DQA1, PECAM1, ASPN, STK39, ALDH1A3, BCHE, ERLIN2, YWHAZ, TNFSF10, KDM4B, RAB21, HLA-B, SYBU, EHF,
SEPTIN2, PPP1R3C, TULP3, TCTN1, TRIB2, LIMA1, ASAP2, COL6A1, 1060P11.3, PLAU, SCG2, ZBTB35, ACTN1, CYP2E1

Decreased expression (114):
ADNP AKR1C1 AKR1C2 AREG AXIN1 BAMBI BCL3 CALB1 CCNA2 CD24 CDKN1A CEBPB CXCL14 DAPK1 DKK1 DLK1 DNAJB1 DSG3 DUSP4 ENC1 ENSA ERBB2 ETS2 EZH2 FADS1
FAM30A FASTKD5 FBL FERMT2 FEZ2 FOLR1 GPRC5A GRB14 GRWD1 GUSBP11 HES1 HMOX1 HNRNPH1 HOPX ID1 IGFBP4 IGHD IGHM IGKC IGKV1-5 IGKV3-20 IGKV4-1 IGL IGLJ3 IGLL3P
IGLV1-40 IGLV2-23 IGLV3-19 INHBB JCHAIN JMJD6 KANK1 KLF10 KRT14 KRT7 LDHB LDLR LTF MALL MARCKS MAT2A MCL1 MIR22HG MSH6 MYC NFKBIA NPR3 ODC1 PAX5 PLAGL2
PLK1 PLPP3 POLR1D POU2AF1 PROM1 RANBP6 RAPGEF2 RND3 RPP38 RPS11 SCGB2A2 SGK1 SIK1 SLC47A1 SMAD7 SOCS2 SOX4 TACSTD2 TCIM TESC TFF1 TFF3 TGFBR2 TGFBR3 TMEM243
TNFRSF11B TNS3 TRIB1 TSC22D2 TXLNA UBE2S WIF1 XBP1 XIST YTHDF1 YWHAE ZFP36 ZFP36L2 ZNF586
